Organism: Homo sapiens
Source: CM4AI KOLF21J CRISPRi Gene Perturbation Atlas, Harmonizome

Up-regulated genes (215):
OVOL3, CKM, C5orf46, PTGIR, GOLGA8T, FOXD1, ATG13, MUC16, OR52N5, HRC, MFNG, CD300LF, TMPRSS4, CNGB3, EOMES, GPR26, MORN5, DOK7, ICAM2, ADCY1, R3HDML, MYBPC2, PRR18, SLC36A2, LPAR6,
PRR22, NOG, MAGEB1, GDNF, SNAI1, SMIM47, C20orf144, ANKRD54, SLC4A9, DNAAF19, CHMP4A, APOBEC1, SDSL, SKOR1, ZNF593OS, C22orf42, GNA15, PCGF1, DMBX1, PPP1R3C, ISM2, C2CD4D, FUT3, CHD8, RSPH1,
MYO1G, CFAP65, LYL1, FAM90A11, DBX2, GFRA3, SUFU, APOL1, REST, SAMD5, MAGEC3, GUCY2F, GPR34, SLC32A1, KIF19, MUC1, FAM135B, MUSK, LORICRIN, GATA4, RNF222, C1QL3, TAS2R43, PPP1R15B, MYADML2,
NCF2, GCOM1, LOC124906010, ATP13A4, ZMYND15, TMEM86A, CEMP1, CA1, VCX, SDR16C5, FGF4, UNC13C, RIMBP2, PCLAF, RAB10, FAM184B, TMIE, TFF2, CLDN34, PRSS8, PCDHGA3, CCDC9B, USP50, SMIM43, GP5,
TTC39B, HLA-DQA1, PAX8, ACOT12, ADAMTS18, CCN6, ELMO3, ATP1A4, TYK2, ADAMTS15, PCDHGB5, LPAR5, EFNA4, CRYGN, KIR2DL1, H3-5, TCF23, LTB4R2, PLA2G2C, CD19, RAET1G, TNS2, ARMCX1, C3orf80, AQP7,
EIF2B1, KLF4, NIPAL4, SLC38A8, CHRD, OR2AG2, TLR9, GPRC5A, TBC1D10C, CLEC1A, WEE2, KLRF1, CFAP36, OXER1, TULP1, RAP1GAP, GPRC6A, SST, SPATS1, SLC22A9, ATP6V0D2, SYT15B, TRPM1, RPL36AL, LGALS2,
TM7SF3, PTPN22, CTSS, CST1, EFCAB9, SMLR1, RNF133, STMN4, SOX21, UBB, RALY, PAX6, ERLN, NHLH1, ART4, PRG4, XPNPEP2, TSKS, S100B, NPAP1, ARHGAP9, LIPJ, EXOC3L1, LDLRAD2, GJA10,
RNASE9, H4C12, EGR3, PER2, ST6GALNAC2, MYH13, TG, HLA-DOB, APOBEC3G, TLCD2, CEP295NL, RNF17, GNGT2, SNAPIN, DNAJB13, NPBWR1, DEFB109B, CNTF, CD34, VCX3B, TCP11, MYH6, TUBB8, GRAPL, MAPRE3,
ARGFX, KNG1, MTRES1, CBLIF, MINAR2, TLR6, TCAF2, MORC1, LRRC66, ABCA4, GTF3C2, SMTNL1, TMPRSS11F, SOFU1, AMPD1

Silenced gene: AGPAT2
